Organism: Homo sapiens
Source: Harmonizome dataset CMAP Signatures of Differentially Expressed Genes for Small Molecules
Set type: small molecule perturbation
Association: gene-small molecule associations by differential expression of gene following small molecule perturbation
Measurement: gene expression by microarray

Increased expression (100):
SLC6A9, SFTPA2, HSPA6, KCNK13, DCX, PTGS2, CSF1, SH3TC1, FAM182B, C1S, MYH7, EPB41, WIPI1, SSX1, PPP1R15A, IFIT1, CHI3L1, CALR, KLHL1, NPR1, SIGLEC8, ZNRF4, ATF3, RGS12, TRPM3,
KLK7, SLC11A1, SLC6A6, INKA2, LILRA1, TEF, PDE6A, CLCA2, RGS14, GRM8, IFIT2, NNMT, MX1, NFKBIB, DNALI1, USP29, CRYBG2, H3-4, PPARD, RPL3L, CLCN4, DDIT3, ATN1, SCN1B, NUPR1,
CLDN1, APBB1, LYVE1, MTMR3, EGR1, LMOD1, TP53I11, OASL, ARHGEF2, RARG, PRTN3, FRMD4B, AKT2, OAS1, TNNT3, ARC, CASS4, C8A, KRT17, GABRR2, BCR, SPO11, TNFAIP3, SOX10, RGS4,
ADAM8, FABP3, HERPUD1, SPACA9, ZNF280A, JUND, IFIT3, FCN2, TTC38, GLE1, CNTN2, CD6, HSD3B2, NRP2, GTPBP1, COL10A1, MTCP1, SAMD4A, DUSP5, KLF4, FOS, MYOC, CXCL8, IFIH1, HYAL1

Decreased expression (99):
- ABCA11P (ATP binding cassette subfamily A member 11, pseudogene)
- ADA (adenosine deaminase)
- ADAT1 (adenosine deaminase tRNA specific 1)
- ASAP1-IT1 (ASAP1 intronic transcript 1)
- BACH2 (BACH transcriptional regulator 2)
- BDH1 (3-hydroxybutyrate dehydrogenase 1)
- BMS1 (BMS1 ribosome biogenesis factor)
- BTBD8 (BTB domain containing 8)
- CCDC106 (coiled-coil domain containing 106)
- CDIPT (CDP-diacylglycerol--inositol 3-phosphatidyltransferase)
- CEP131 (centrosomal protein 131)
- CFD (complement factor D)
- COCH (cochlin)
- CROCCP2 (CROCC pseudogene 2)
- CUL9 (cullin 9)
- DENND4A (DENN domain containing 4A)
- DNAAF11 (dynein axonemal assembly factor 11)
- DRC9 (dynein regulatory complex subunit 9)
- ELOVL4 (ELOVL fatty acid elongase 4)
- EXO1 (exonuclease 1)
- FAM184A (family with sequence similarity 184 member A)
- FKBP1B (FKBP prolyl isomerase 1B)
- GID4 (GID complex subunit 4 homolog)
- GPR3 (G protein-coupled receptor 3)
- GRAMD1C (GRAM domain containing 1C)
- H1-4 (H1.4 linker histone, cluster member)
- H2AC18 (H2A clustered histone 18)
- HAUS3 (HAUS augmin like complex subunit 3)
- HEATR3 (HEAT repeat containing 3)
- HIRA (histone cell cycle regulator)
- HIVEP3 (HIVEP zinc finger 3)
- HOXA1 (homeobox A1)
- HSPA1L (heat shock protein family A (Hsp70) member 1 like)
- IFT22 (intraflagellar transport 22)
- IKZF5 (IKAROS family zinc finger 5)
- INCENP (inner centromere protein)
- INF2 (inverted formin 2)
- KATNBL1 (katanin regulatory subunit B1 like 1)
- KCNS3 (potassium voltage-gated channel modifier subfamily S member 3)
- KDM4D (lysine demethylase 4D)
- KIF3A (kinesin family member 3A)
- KLHL3 (kelch like family member 3)
- LINC00597 (long independently transcribed non-coding RNA 597)
- LOC202181
- LRRK1 (leucine rich repeat kinase 1)
- LSM14B (LSM family member 14B)
- LYPLA2P1 (LYPLA2 pseudogene 1)
- MAGOHB (mago homolog B, exon junction complex subunit)
- MBTD1 (mbt domain containing 1)
- MELK (maternal embryonic leucine zipper kinase)
- MFSD12 (major facilitator superfamily domain containing 12)
- MGC12488
- MOB3B (MOB kinase activator 3B)
- MRPL52 (mitochondrial ribosomal protein L52)
- MTA2 (metastasis associated 1 family member 2)
- MTR (5-methyltetrahydrofolate-homocysteine methyltransferase)
- MXD3 (MAX dimerization protein 3)
- NDP (norrin cystine knot growth factor NDP)
- NEIL3 (nei like DNA glycosylase 3)
- NSUN6 (NOP2/Sun RNA methyltransferase 6)
- OR2F1 (olfactory receptor family 2 subfamily F member 1)
- ORC1 (origin recognition complex subunit 1)
- PALMD (palmdelphin)
- PDE8B (phosphodiesterase 8B)
- PLA2G7 (phospholipase A2 group VII)
- PLCG2 (phospholipase C gamma 2)
- POLE (DNA polymerase epsilon, catalytic subunit)
- PPP4R3B (protein phosphatase 4 regulatory subunit 3B)
- PRF1 (perforin 1)
- PRKAA2 (protein kinase AMP-activated catalytic subunit alpha 2)
- PROS1 (protein S)
- RAD51AP1 (RAD51 associated protein 1)
- RECQL4 (RecQ like helicase 4)
- SH3TC2 (SH3 domain and tetratricopeptide repeats 2)
- SIRT6 (sirtuin 6)
- SIX1 (SIX homeobox 1)
- SLC20A2 (solute carrier family 20 member 2)
- SLC35F6 (solute carrier family 35 member F6)
- SLC3A1 (solute carrier family 3 member 1)
- STEEP1 (STING1 ER exit protein 1)
- SYNE3 (spectrin repeat containing nuclear envelope family member 3)
- TCTN1 (tectonic family member 1)
- TEDC2 (tubulin epsilon and delta complex 2)
- TMEM168 (transmembrane protein 168)
- TMEM212 (transmembrane protein 212)
- TMEM53 (transmembrane protein 53)
- TRAPPC13 (trafficking protein particle complex subunit 13)
- TRMT9B (tRNA methyltransferase 9B (putative))
- UNC119 (unc-119 lipid binding chaperone)
- UNKL (unk like zinc finger)
- WDR62 (WD repeat domain 62)
- XPA (XPA, DNA damage recognition and repair factor)
- ZDHHC14 (zDHHC palmitoyltransferase 14)
- ZNF107 (zinc finger protein 107)
- ZNF215 (zinc finger protein 215)
- ZNF253 (zinc finger protein 253)
- ZNF721 (zinc finger protein 721)
- ZNF770 (zinc finger protein 770)
- ZNF85 (zinc finger protein 85)

Gene list: chlorprothixene-6692
